Compound: tolbutamide
Species: Homo sapiens
Database: DSigDB
Evidence: expression signature from Connectivity Map microarrays

Down in HL60 cells (8):
ATP6V1A, CEP57, STIP1, MCM4, SDHC, SRSF6, EIF5A, PPP3R1

Up in HL60 cells (1):
- FN1 (fibronectin 1)

Down in MCF7 cells (23):
- ABO (ABO, alpha 1-3-N-acetylgalactosaminyltransferase and alpha 1-3-galactosyltransferase)
- ARPC4 (actin related protein 2/3 complex subunit 4)
- BIRC5 (baculoviral IAP repeat containing 5)
- COX5B (cytochrome c oxidase subunit 5B)
- CTNS (cystinosin, lysosomal cystine transporter)
- CTTN (cortactin)
- EEF1D (eukaryotic translation elongation factor 1 delta)
- ENO1 (enolase 1)
- H2AX (H2A.X variant histone)
- H3-3A (H3.3 histone A)
- LINC00273 (long independently transcribed non-coding RNA 273)
- MRPL52 (mitochondrial ribosomal protein L52)
- NUCKS1 (nuclear casein kinase and cyclin dependent kinase substrate 1)
- RMND5B (required for meiotic nuclear division 5 homolog B)
- RPL14 (ribosomal protein L14)
- RPL27A (ribosomal protein L27a)
- RPL38 (ribosomal protein L38)
- RPLP2 (ribosomal protein lateral stalk subunit P2)
- RPS10 (ribosomal protein S10)
- RPS11 (ribosomal protein S11)
- SMARCE1P2 (SMARCE1 pseudogene 2)
- SOX4 (SRY-box transcription factor 4)
- TCF3 (transcription factor 3)
